Dbh KO mouse GSE33906 sample 80
Mus musculus, Enrichr library Gene Perturbations from GEO

Study: GSE33906
Set type: genes differentially expressed after knockdown, knockout, mutation or overexpression of the named gene
Resource: http://www.ncbi.nlm.nih.gov/geo/

Up-regulated or higher (291):
Ptp4a3, Ebf3, Sfrp2, Sh3bgr, Samd4, Epc1, Gpc1, Atp5f1e, Rpl27a, Tnnt2, Gata1, Ftl2-ps, Myh7, Creg1, Dlg3, Ap2m1, Slit2, Frrs1, Nsmce1, Acat1, Cox7a2, Serpine2, Erdr1x, Specc1, Adh5,
Ndufv2, Uqcrc2, Gm3150, Tprg1l, Actn2, Rpl13, Psmc3, H2bc13, Ftl1, Myom1, Ca2, Dnajc13, Rps28, Rpl17-ps9, Nutf2, Crabp2, Etfb, BC004004, Prdx2, Rpl28, Rps11, Ctla2a, Pacsin2, Cox6c, Atp5pb,
Ell2, Ppp1cc, Mdfic, Tpi1, Clint1, Meis2, Mt2, Cdh11, Stmn1, Paip2b, Dctpp1, Slc25a37, Hbb-b1, Rps27a, Hdgf, Rpl26, Hspb1, Sdha, Rps27l, Mt1, Alas2, Myl3, Senp3, Cdc25b, F630007L15Rik,
Vcan, Aco2, Foxg1, Rpl10a, Gpx1, Cox6b1, Park7, Nnat, Stmp1, Prr13, Rps6-ps4, Spsb4, Ero1a, Lancl2, Trim28, Ermap, Mdh2, Gng5, Csnk2b, Oaz1, Cox4i1, Rps8, Cdkal1, Hba-a2, Urod,
Csrp3, Lgals1, Cox5b, Eif1, Hmbs, Nppa, Esrp1, Ccng1, GM6453, Gm8225, Alpk3, Fxyd1, Ndufs6, Rpl31-ps12, Mki67, Atp5f1c, Ptch1, Ucp2, Rplp0, Ltbp1, Ppdpf, Cops9, Igf2bp2, Cyc1, Rpsa,
BC002189, Fech, Tgfbi, Extl2, Tmem14c, Gm2710, Nav2, Tal1, Tnni1, Ppox, Ttn, Shisa2, Tent5c, Atp5if1, Hddc2, Snap47, Idh3g, Rps29, Fabp3, Slc25a39, Pklr, Uba52, Cxcr4, Rps14, Eef1d,
Polr2l, Atp5po, Ndufs3, Cxcl12, Pabpc1, Dusp1, Mrfap1, Ndufs7, Mthfd1, Uqcrh, Bag1, Hemgn, Rpl21, Cdkn1c, Rpl4, Slc6a9, Chchd10, Snrpe, Pgam2, Rps26, Gypa, Elob, Col1a2, Hbb-bh1, Hnrnpa3,
Nup210, GM19586, Rplp2, Eif3g, Ndufc1, Atp5mk, Akr1a1, Hbb-y, Eif3i, Esd, Arl1, Rpl14, Arl3, Myl9, Rpl8, Adrm1, Rexo2, Ndufa2, Ldhb, Atp5me, Ndufa13, Ndufa3, Eno1b, Gja1, Mdh1,
Ahsp, Cldn6, Atp5mf, Cox6a1, Kbtbd2, Ift140, Mims2, Lbr, H2ac23, Slc4a1, Anapc5, Ndufb4, Tgm2, Mrps15, Atp5pd, Cited1, Timmdc1, Atp5mc1, Rpl17-ps10, Ccn2, Mest, Fth1, Samm50, Ndufv3, Cst3,
Wnt5a, Hcfc1r1, Rnf26, Pkm, Cuta, Pnpo, Atp5f1d, Uqcr10, Ndufa11, Atp6v0c, Atp5mj, Ndufa5, Uqcc2, Dynlt1a, Pet100, Hba-x, Ctbp1, Krtcap2, LOC100048552, Pebp1, Nrep, Snrpg, Plin2, Fbn2, Ndufb5,
Myl2, Glo1, Alad, Col3a1, Nudt4, Parm1, Rpl39, Pcna, Tmem176b, Pln, Cct5, Slirp, Smpx, Gltp, Isl1, H2az2, Uba1, Mrpl52, Selenow, Hint1, Tspan33, Dbi, H2bc4, Jund, Sdc2,
Rps18-ps6, Psmb4, Farp1, Fkbp9, Atp5f1b, Rpl35a, Ndufb7, Cnn2, Aldoa, Fh1, Asf1b, Ndufb8, Ndufa12, Nt5dc2, Dlx2, Rps2

Down-regulated or lower (309):
Leng8, Rps16-ps2, Selenop, Snhg1, Set, Mfhas1, BC094435, Alcam, Larp4b, Dsc2, Rabggtb, Tbx5, Cmpk1, Ehd4, Rhno1, Supt16, Mat2a, Elavl1, Podxl, LOC100504952, Snhg5, Bambi, Srsf5, Kdelr2, Rer1,
Glul, Reln, Cers5, Hnrnph1, Ivns1abp, Rpn1, Esco1, Prr3, Wt1, Gm16374, Rmnd1, Kctd10, Tmod1, Mcl1, Chdh, Tpm1, Gm6787, Gm5805, Dstn, Thbd, Cdk8, Sgk1, Vnn1, Snhg6, Septin7,
Gyg1, Arfgef1, Samd8, Ywhag, Vamp3, C9orf72, Ddx3x, Sec22b, Hmga2, Ptn, Gm4076, Furin, Rbbp7, Celf2, Ccnd1, Nrp1, Rab6a, Itga6, Casp8ap2, Rpl11, Rasl11b, Osbp, Nherf1, Eif1a, Igfbp1,
Hnrnpa1, Sap30, Sub1, Eno2, Psat1, Krt19, Ccni, Akap12, Pmp22, Ddhd2, Mrpl11, Serpina6, Mix23, Lmo7, Egr2, Malat1, Hprt1, Oxsr1, Manf, P4hb, Mapre1, Xpnpep1, Naca, Dusp6, Gas5,
Rpf2, Ipo7, Btf3, Stx12, Hspd1, Fzd7, Slc38a4, Nap1l1, Zbtb18, Fgb, Chfr, Kdm3a, Igfbp5, Gar1, Rps12, Bud31, Stt3a, Ier3, Gm6402, Sap18b, Hspe1, Pdk1, Eif2s3x, Afp, Ssr3,
Zfp275, Ipo11, Morf4l1-ps1, Actg1, Actb, Gpi1, Map3k1, Bclaf1, Cfl1, Bhlhe40, Rnf111, Hmgb2, Cpsf7, Higd1a, Snrpd1, Ambp, Trf, Snord47, Clcn3, Gnl3, Vasp, Gpx8, Rbms1, Kansl2, Sipa1l2,
Tcp1, Zfp280c, Eif3a, Ctr9, Poglut2, Derl2, Sinhcaf, Eno1, Trp53inp2, Vdac2, Tubb5, Hccs, Tspan31, Slbp, Zfr, Gm2897, Txnip, Cops8, Ostc, Polr2g, Rbp4, Ttr, Rbm3, Cited2, Cnih1,
Fam13b, Slc16a3, Pim3, Wsb1, Actr2, Rpl7a, Ints6, Npm1, Ahnak, Gm12191, Calr, Brd1, Alb, Erh, Hmgn1, Rps3a1, Rpl27, Dcaf13, Ppp2r5a, Phf13, Hhex, Asb4, Pdk4, Selenok, Ei24,
Nlk, Pfdn2, Gcsh, Klf10, Peg3, Tmed9, Rian, Prkci, Hps3, Cpeb2, Rsl24d1, Apoa1, Eef1b2, Cfl2, Amd1, Dlk1, Fam169a, Calcrl, Mob1b, Cops7b, Nr2f2, Spats2, Mrpl47, Zcchc7, Abracl,
Tomm20, Ets2, Vdac1, Sumo3, Zcchc3, Nup160, Gm11847, Scd2, Hk2, Hax1, Timcc, Kitl, Nppb, Tab3, Tceal8, Pros1, Rps25, Klhl9, Itih2, Fos, Mesd, Fbxl14, Fau, Hspa1b, Cltc,
Fem1b, Ppat, F2r, Prpf38a, Ccnl1, Utp11, Pawr, Foxn2, Myh6, Pdgfa, Ryr2, Bex4, Akap8, Sumo1, Apoa2, Sec23a, Fus, Psma2, Apom, Ywhaz, Atad2b, Med21, Ppil4, Chd7, Ddit4,
Pygo2, Lin28a, Rps3, Denr, Fabp5, Gm5643, Ablim1, Slc2a3, Zeb1, Qrich1, Vbp1, Pgk1, Sumo2, Hadh, Asah1, Ubtf, Egr1, Hsp90b1, Vldlr, Calm2, Cep55, Nudcd2, Peg10, Clk1, Ccdc43,
LOC100505062, Pnrc2, Ugdh, Tfdp1, Prc1, Prickle1, Pgam1, Rpl22, Serpina1a
